# MCF7 ROSCOVITINE 100NM 24H

Organism: Homo sapiens
Source: Enrichr library Sciplex Drug Perturbation Signatures 2025
Set type: genes differentially expressed after treatment with a drug or compound
Resource: https://jaspar.elixir.no/

Up-regulated or higher (499):
TALDO1, ARPC2, SEL1L, PLEKHA7, USP3, RBM6, MZT2A, QSER1, TMEM164, GINS2, RARS1, RAB3D, CDK5RAP2, EMP2, CAMK2D, TCF20, POGZ, NPRL3, TGOLN2, SCAF11, HRNR, WDR43, FAM120A, UBE2R2, HM13,
TBCA, PHF14, RPS8, ASH1L, MRPL13, SEZ6L2, MKI67, ADAR, TPD52L1, RFWD3, LARGE1, PTBP1, RPS4X, EPHA6, PSMD14, ZMYND8, PSMD6, TMPO, DEF8, PRELID2, UGDH, PPP1R12B, ATP6V0D1, XBP1, KCTD13,
TRAPPC1, LRBA, PTPN12, RHOD, TMEM131, RPL11, KMT5B, WWOX, FAU, URB1, NEDD4L, RPS29, PCBP2, EEF1A2, MPHOSPH9, SNX1, CHLSN, TOP6BL, ZNRF1, DST, PDIA4, IGF2R, SRRM2, USF3, PRDM2,
ARHGEF3, SUGP1, SFTPA2, EIF3A, KRT19, CENPP, INTS1, PLEKHA5, ERC1, ST8SIA4, CNOT1, TPD52, LTAP1, DARS1, SLC12A2, P4HB, TAF15, RBM15, SLC25A5, CUX1, RPL36, RNF216, RPL27, RSU1, RAD51B,
ACIN1, REV3L, PRKDC, ANXA2, PTGES3, RPL7A, BICD1, POTEF, RPLP2, TRIO, KMT2D, SETD5, CALR, NSMCE2, PITPNA, DNAJC15, YWHAQ, PHIP, HNRNPA2B1, RACK1, LIMS1, GOLGA4, EZH1, HDLBP, CDV3,
ATG7, ERBB3, COPB2, AQR, UBE2D2, POLK, SPCS1, WWP1, CCDC138, RPS27, GOLM2, H2BC8, MYOF, TRIP11, EHMT1, SERBP1, COX8A, CLTC, PPP2R5E, TBC1D2B, FGD4, NBEAL1, PPIL4, GINM1, MYBL2,
WASHC2C, SLC20A2, SASH1, RBM3, UBL4A, BPTF, ARIH1, ZFHX3, USP1, MAZ, MYADM, EMC7, UBR5, RPS11, API5, HACD3, SLCO3A1, CCAR1, FTH1, SEC31A, CD63, LY6E, DLG5, RARG, SMARCD2,
SHTN1, S100PBP, AFF4, SLC37A1, WWC1, AKAP11, PARK7, BAZ1A, ATAD2B, SF3A3, FHIT, STYXL1, PDAP1, VPS72, GMDS, PIKFYVE, PARD3, RCOR1, EEF1A1, GANAB, KRT8, PUS7, SUPT16H, EIF4B, EEF2K,
STAG2, HERC4, FARSA, GLCCI1, YWHAB, ITM2B, URI1, SMAP1, IRF2BPL, FCHSD2, MTMR12, ZNFX1, GLG1, RPS17, LSM14A, TRPC4AP, WDPCP, CRTC1, PEX26, FDPS, YME1L1, SSR4, CELSR2, SMAD3, SYNE2,
ELP2, HIF1A, RPS15, SKP1, VRK2, PPM1G, RNF115, TET3, UTP18, EIF3B, NRP1, KYNU, PGCKA1, PRKD2, CCDC125, LETMD1, ARF3, SET, LMBRD1, SMARCA4, UTRN, CGN, RPL32, AGAP1, HSP90AB1,
MAP3K7, H1-10, MTUS1, METTL15, RPL31, CPSF4, HNRNPD, RAD23B, MEIS2, GNA14, COG4, TMEM65, RPL30, ATP6V0E1, NT5C2, MAVS, FAM193A, DPH6, TUBA1B, CASP8AP2, OXA1L, RBM10, HS6ST3, TRIM33, IDH3G,
CAND1, ZBTB1, VAC14, DOCK6, RPS20, MECOM, MCM7, ELOF1, CTBP2, UBC, CSNK1A1, LRIF1, SIPA1L2, COPS5, XKR6, FARP1, COL4A5, CKAP5, RPL12, APPBP2, BSG, NT5C3A, UBA52, EZH2, EIF4G1,
MELK, PRDX5, MAP7, KDM5A, VTI1A, AP1S3, SAMD1, GPATCH2, AARS1, NUP43, GTF3C5, HSP90AA1, RAD9A, MOB1A, HSD17B10, SMC6, HYOU1, DPM1, CEP15, RAPGEF1, TBC1D5, RPS3, SNRNP200, KATNIP, LRP10,
ATG101, THRAP3, BRIP1, RHOBTB3, FBXO31, HSP90B1, DNPEP, NLK, MDH2, CCNI, CSDE1, TUBD1, SPDEF, ASAP2, LARP1, GABPB2, SFXN1, PLEC, SGMS1, COPA, TRUB2, CCT4, RPS16, CCDC85C, AK1,
MARCHF7, TAGLN2, EPHA7, CDC42BPA, EEF2, POLDIP3, PLCB1, RPL34, FTSJ3, LOC112694756, EMC3, TRIM37, RPS23, PDS5A, PWWP2A, RPL6, MTSS1, HMGB1, YY1, STARD13, BMPR1B, DOCK5, DNAJC5, CTSD, TMED10,
FANCA, KMT2C, KRT80, DROSHA, LGALS12, FLNA, RELCH, MAU2, INTS6, ABHD2, LARP4B, ASF1B, RNASE1, NEDD4, XRCC5, FYCO1, NONO, FASN, SFPQ, GAPDH, EIF4E, NT5C, TUBB, MAN1A1, QRICH1,
KAT6B, MRTFA, LMBR1, PPM1E, ZNF609, SHANK2, RPL39, EEA1, WDFY3, RPL28, PAN3, DIAPH3, TOP2A, BIRC6, BOD1L1, HDAC8, NCAM2, FLNB, UBE4B, GID8, DNAAF9, TEX2, STIP1, KPNB1, PI4KA,
RPS5, DHX9, CHD4, MTG2, MECR, TRIM13, SLC7A1, MYO9B, XIAP, EXOC4, PREX1, FAM120AOS, ABR, SYCP2, RABL6, BICRAL, FREM2, MIS18BP1, CEP135, MDM2, PTPRS, MAP4, EVI5, ZNF652, DCDC2,
ZZEF1, RPS9, MUC5B, PRKCSH, ENO1, SZRD1, CAP1, CCT3, TUBA1C, CAMK2G, TASOR2, TANK, TRIR, CERS6, UBE2K, FNBP4, RICTOR, MCM10, DNMT1, TBX2, BAZ2A, DYNLL2, SKA2, RPL3, ARFGEF3,
OGDH, PTPRG, NUSAP1, CREBBP, RPL37, FARS2, SLC39A6, RPS2, SERP1, SLC23A1, ATP2B1, R3HDM1, DCTN1, RPL5, NUP210L, BMP7, PKM, TPI1, MYL6, GALNT18, MPP2, ERC2, JAK1, NBPF15

Down-regulated or lower (498):
ABCB8, ACSF3, ACSL3, ACTR3, ACYP2, ADGRG1, ADGRV1, AFF1, AFG2A, AGR2, AKAP13, AKAP9, AMFR, ANK3, ANKFY1, ANKIB1, ANKRD11, ANKRD50, ANXA4, AOPEP, APBB2, AREG, ARFGEF1, ARFGEF2, ARHGAP12,
ARID4B, ARID5B, ARL15, ARL6IP6, ATF6, ATG10, ATP2A3, ATP5F1B, ATP5MJ, ATP9A, ATRNL1, ATXN2, AUH, B4GALT1, B4GALT5, BCAR3, BCAS1, BCAS3, BCL2, BDP1, BICDL1, BLZF1, BMERB1, BMPR2, BRAF,
BRWD1, BTBD7, BTG1, CALM1, CAPZB, CARMIL1, CARS1, CASK, CCDC170, CCDC57, CCNB1IP1, CCSER1, CDH15, CDK13, CELSR1, CENPF, CENPX, CEP350, CFAP161, CFAP44, CHCHD3, CHD6, CHD7, CHURC1, CIP2A,
CLDN7, CLIC4, CLIP1, CLPX, CNOT4, COG8, COPE, COX6C, CRADD, CRTAP, CRTC3, CSTPP1, CUL5, CUTA, CYB561, CYFIP1, CYRIB, D2HGDH, DAAM1, DAND5, DAPK3, DCAF7, DCLRE1C, DDX27, DDX6,
DENR, DGCR2, DGKE, DHX36, DIP2C, DNASE1L1, DNMBP, DOCK1, DSCAM, DSPP, DTNA, DUSP16, DYNLT1, E2F6, EEIG1, EEIG2, EHBP1, EIF2AK2, EIF3H, ELOA, EMCN, ENSA, ENTREP1, EPC1, EPS15L1,
ERBIN, ESCO1, EVL, EXOC3, EYA3, EZR, FAM117B, FAM120C, FBXL17, FBXO34, FER, FGF12, FIRRM, FMN1, FNDC3A, FOXK2, FOXO1, FOXO3, FOXP1, FRMD3, FRYL, FUT8, FZR1, GALNT10, GALNT6,
GAPVD1, GFOD1, GFRA1, GIPC1, GLE1, GLI3, GLRA3, GNAQ, GNAS, GNB1, GNPTAB, GOLGA2, GPATCH8, GPBP1, GPRC5A, GREB1, GREB1L, GSE1, GTF2F2, GTF3C1, H2AJ, HDDC2, HDGFL3, HEATR6, HECW2,
HERC1, HERC2, HERC6, HIP1R, HLCS, HLTF, HP1BP3, HS3ST3A1, HSPB1, HUWE1, IER3, IFI27, IFNAR1, IGF1R, IGFBP5, IMMP2L, INTS2, IP6K2, IPO7, IQCN, IQGAP1, IRAK1, ISG15, ITGB1, ITPRID2,
IVD, JAK2, JARID2, JMJD1C, JMY, JUN, KANSL1, KAZN, KCTD3, KDM3B, KDM7A, KIAA1217, KIF11, KIF15, KIF2A, KMT2E, KPNA1, KRT18, KYAT3, LATS1, LDLR, LDLRAD4, LEMD2, LGALS3BP, LLGL2,
LPCAT1, LPP, LRIG1, LRP1B, LRRFIP2, LTN1, LYPLA1, MACROD1, MACROD2, MAGI3, MALRD1, MAML3, MAN1A2, MAP3K20, MAP4K5, MAPT, MAST4, MCCC1, MCM3AP, MCU, MECP2, MED12L, MED13, MED13L, MGA,
MIDEAS, MLPH, MLXIPL, MMADHC, MON2, MREG, MROH1, MRTFB, MTA3, MUC16, MYH9, MYO16, MZT2B, N4BP3, NAALADL2, NAMPT, NCKAP5, NCOA3, NCOR1, NDUFC2, NDUFS8, NEBL, NHS, NIPBL, NOVA1,
NRCAM, NSFL1C, NT5DC3, NUCB1, NUCKS1, NUP98, ODR4, OGA, OGT, PARD3B, PARD6B, PATJ, PCDH7, PDPK1, PDZRN3, PEBP1, PEDS1, PFDN5, PHF8, PICALM, PITPNC1, PKN2, PKP4, PLXDC2, PLXNA4,
PMEPA1, POLDIP2, POLR2A, PPDPF, PPHLN1, PPP1CA, PPP1R12A, PPP1R15B, PRICKLE2, PRKCE, PRKCI, PRLR, PRMT2, PRPF40B, PRPF6, PRR11, PRRC1, PSME1, PTDSS1, PTPN4, PTPRE, PTPRF, PUDP, QTMAN, R3HDM2,
RAB10, RAB11FIP1, RABEP1, RAD54L2, RASGRP1, RASSF8, RC3H1, RC3H2, RCC1, RDX, RELL1, RFX3, RGS6, RHEB, RILPL1, RIPK1, RLF, RNASE3, RNF130, RNF138, RNF149, RNF223, RPL23A, RPL35, RPL8,
RPLP1, RPRD2, RPS19, RPS6KA5, RPTOR, RRM2B, RRP36, RSBN1L, RTF2, RTN3, RTN4RL1, RUNX1, RYBP, S100A10, S100A13, SAP30BP, SBNO1, SCARB2, SCD, SCFD1, SDK1, SEMA3C, SENP7, SERF2, SERINC5,
SETD3, SFMBT1, SGCG, SGO2, SH3BP4, SIAH2, SIDT1, SIK3, SIPA1L1, SLC24A3, SLC25A21, SLC27A4, SLC30A7, SLC35F5, SLC38A9, SLC4A7, SLC7A2, SLC9A1, SLC9A2, SMARCA2, SMG5, SMIM14, SMIM44, SMURF1, SNX29,
SOCS4, SP100, SPATA13, SPG7, SPIDR, SPINT1, SPPL2A, SPTSSB, SREK1, SRGAP1, SRSF7, STAT1, STAT3, STK24, STRBP, STX8, SUCO, SYT12, SYTL2, TAF4, TAF7, TANC1, TANC2, TARBP1, TBC1D1,
TBC1D9, TCF12, TCF25, TCF7L2, TFF1, THRB, THSD4, TIAM1, TIMP1, TJP1, TLE1, TM7SF2, TMEM168, TMEM50A, TMEM59, TMF1, TMPRSS4, TMSB4X, TOB2, TP53, TPM4, TPR, TPT1, TRAP1, TRIM28,
TRPS1, TSC22D2, TTBK2, TUBB4B, TXNIP, UBA2, UBAC1, UBB, UBE2G1, UBE2H, UBE2O, UBE3A, UBL3, UBR3, UBTF, UBXN4, UIMC1, ULK1, ULK4, UNC45A, USP20, USP32, UVRAG, VAV2, VMP1,
VPS13A, WASL, WDHD1, WDR44, WDR59, XRCC2, YPEL3, YWHAE, YWHAZ, ZC3H13, ZER1, ZFAND3, ZFP36L1, ZFP64, ZFR, ZFYVE28, ZNF107, ZNF217, ZNF394, ZNF703, ZRANB3, ZSWIM5, ZSWIM6
